# BRD-U61997977_WZ-4-145_MCF10A_24_h_3.33_um

Organism: Homo sapiens
Source: Harmonizome dataset LINCS L1000 CMAP Signatures of Differentially Expressed Genes for Small Molecules
Set type: small molecule perturbation
Association: gene-small molecule associations by differential expression of gene following small molecule perturbation
Measurement: gene expression by L1000 assay

Increased expression (131):
- ADH1B (alcohol dehydrogenase 1B (class I), beta polypeptide)
- GSN (gelsolin)
- FXYD3 (FXYD domain containing ion transport regulator 3)
- CLU (clusterin)
- CLDN7 (claudin 7)
- ELF3 (E74 like ETS transcription factor 3)
- OLR1 (oxidized low density lipoprotein receptor 1)
- PTGIS (prostaglandin I2 synthase)
- CAPN1 (calpain 1)
- PDCD4 (programmed cell death 4)
- PTGES (prostaglandin E synthase)
- SCNN1A (sodium channel epithelial 1 subunit alpha)
- MXRA5 (matrix remodeling associated 5)
- FHL1 (four and a half LIM domains 1)
- MFAP5 (microfibril associated protein 5)
- LGALS3BP (galectin 3 binding protein)
- TCF4 (transcription factor 4)
- RABGAP1L (RAB GTPase activating protein 1 like)
- AVPI1 (arginine vasopressin induced 1)
- CTSK (cathepsin K)
- PRSS8 (serine protease 8)
- LXN (latexin)
- EFNA1 (ephrin A1)
- C1S (complement C1s)
- EMP1 (epithelial membrane protein 1)
- TSC22D3 (TSC22 domain family member 3)
- 1060P11.3
- S100A4 (S100 calcium binding protein A4)
- IFI27 (interferon alpha inducible protein 27)
- LMO2 (LIM domain only 2)
- PRKCH (protein kinase C eta)
- TERT (telomerase reverse transcriptase)
- VNN1 (vanin 1)
- CEACAM5 (CEA cell adhesion molecule 5)
- KYNU (kynureninase)
- MUC1 (mucin 1, cell surface associated)
- SFRP4 (secreted frizzled related protein 4)
- TUBA1A (tubulin alpha 1a)
- CMAHP (cytidine monophospho-N-acetylneuraminic acid hydroxylase, pseudogene)
- FSTL1 (follistatin like 1)
- MYL9 (myosin light chain 9)
- IRF6 (interferon regulatory factor 6)
- TIMP2 (TIMP metallopeptidase inhibitor 2)
- IFITM1 (interferon induced transmembrane protein 1)
- MME (membrane metalloendopeptidase)
- MFAP4 (microfibril associated protein 4)
- LOX (lysyl oxidase)
- IGFBP6 (insulin like growth factor binding protein 6)
- GAS1 (growth arrest specific 1)
- C3 (complement C3)
- SPRR3 (small proline rich protein 3)
- TPM2 (tropomyosin 2)
- DCN (decorin)
- RARRES2 (retinoic acid receptor responder 2)
- FBN1 (fibrillin 1)
- SLPI (secretory leukocyte peptidase inhibitor)
- S100A9 (S100 calcium binding protein A9)
- ECM1 (extracellular matrix protein 1)
- C1RL (complement C1r subcomponent like)
- TFPI (tissue factor pathway inhibitor)
- S100A8 (S100 calcium binding protein A8)
- APLP2 (amyloid beta precursor like protein 2)
- ADIRF (adipogenesis regulatory factor)
- F13A1 (coagulation factor XIII A chain)
- LCN2 (lipocalin 2)
- CCL5 (C-C motif chemokine ligand 5)
- ACTG2 (actin gamma 2, smooth muscle)
- VAT1 (vesicle amine transport 1)
- AHNAK2 (AHNAK nucleoprotein 2)
- RASGRP1 (RAS guanyl releasing protein 1)
- ADD3 (adducin 3)
- TPM1 (tropomyosin 1)
- CRYAB (crystallin alpha B)
- ORAI3 (ORAI calcium release-activated calcium modulator 3)
- C14orf132 (chromosome 14 open reading frame 132)
- SERPINB13 (serpin family B member 13)
- KRT15 (keratin 15)
- EFEMP1 (EGF-like fibulin extracellular matrix protein 1)
- CSRP2 (cysteine and glycine rich protein 2)
- NMU (neuromedin U)
- FBLN1 (fibulin 1)
- MVP (major vault protein)
- TRBC1 (T cell receptor beta constant 1)
- ADGRG1 (adhesion G protein-coupled receptor G1)
- TIAM1 (TIAM Rac1 associated GEF 1)
- CFD (complement factor D)
- S100A14 (S100 calcium binding protein A14)
- SOX4 (SRY-box transcription factor 4)
- CD24 (CD24 molecule)
- PDGFRL (platelet derived growth factor receptor like)
- VCAN (versican)
- TP53I3 (tumor protein p53 inducible protein 3)
- RUNX1T1 (RUNX1 partner transcriptional co-repressor 1)
- ABLIM1 (actin binding LIM protein 1)
- PRKAR2B (protein kinase cAMP-dependent type II regulatory subunit beta)
- SERPINF1 (serpin family F member 1)
- KRT19 (keratin 19)
- DEPP1 (DEPP autophagy regulator 1)
- PXDN (peroxidasin)
- OPTN (optineurin)
- PDGFD (platelet derived growth factor D)
- FYN (FYN proto-oncogene, Src family tyrosine kinase)
- ASPN (asporin)
- LOXL1 (lysyl oxidase like 1)
- MEIS1 (Meis homeobox 1)
- TRIM22 (tripartite motif containing 22)
- HPGD (15-hydroxyprostaglandin dehydrogenase)
- TP53 (tumor protein p53)
- TAGLN (transgelin)
- SCPEP1 (serine carboxypeptidase 1)
- GM2A (ganglioside GM2 activator)
- TCEAL4 (transcription elongation factor A like 4)
- RAB25 (RAB25, member RAS oncogene family)
- FEZ1 (fasciculation and elongation protein zeta 1)
- HSPB8 (heat shock protein family B (small) member 8)
- CTSD (cathepsin D)
- PPL (periplakin)
- ISG15 (ISG15 ubiquitin like modifier)
- CFB (complement factor B)
- SPINK1 (serine peptidase inhibitor Kazal type 1)
- C1R (complement C1r)
- CSTA (cystatin A)
- ACTA2 (actin alpha 2, smooth muscle)
- TRIM29 (tripartite motif containing 29)
- SPINT1 (serine peptidase inhibitor, Kunitz type 1)
- TMT1A (thiol methyltransferase 1A)
- ST6GALNAC2 (ST6 N-acetylgalactosaminide alpha-2,6-sialyltransferase 2)
- NUPR1 (nuclear protein 1, transcriptional regulator)
- PDZD2 (PDZ domain containing 2)
- CD55 (CD55 molecule (Cromer blood group))
- RARRES1 (retinoic acid receptor responder 1)

Decreased expression (51):
ACAT2, ARPP19, CA12, CCND2, CDC42EP3, CENPA, CXCL1, DLK1, DTL, EREG, FOS, FOSL1, GCLM, GTSE1, H4C3, HAT1, HHEX, HMGA2, MAPKAPK3, MCL1, MEIS2, MRPS2, NETO2, NFIB, NRG1,
NTRK2, PARP2, PCDH9, PDE4B, PLK1, PRAME, PRPF4, PTX3, RFC2, RNF167, RPS4Y1, RTN1, SACS, SCGB2A2, SCML1, SERPINE2, SHCBP1, SLC3A1, SLC7A11, SNAP25, SRM, STEAP1, TFPI2, TIMM9, TMEM158,
TNC
